Organism: Homo sapiens
Source: Enrichr library HDSigDB Human 2021
Set type: gene signatures collected for Huntington's disease research
Resource: https://www.hdinhd.org/

Genes (13):
CAP1, TBL1Y, JPT2, TBL1X, NAA35, NHLRC2, KLF10, XRN2, VPS35, UVRAG, CRBN, CAPRIN1, MAP3K7

Gene set: Genes Down-Regulated In Selisistat Treated STHdhQ111 Vs Control GSE129143
Study: GSE129143
